Organism: Homo sapiens
Source: Harmonizome dataset LINCS L1000 CMAP Signatures of Differentially Expressed Genes for Small Molecules
Set type: small molecule perturbation
Association: gene-small molecule associations by differential expression of gene following small molecule perturbation
Measurement: gene expression by L1000 assay

Increased expression (87):
- 1060P11.3
- ACACA (acetyl-CoA carboxylase alpha)
- ACAT2 (acetyl-CoA acetyltransferase 2)
- ACLY (ATP citrate lyase)
- ACSL3 (acyl-CoA synthetase long chain family member 3)
- CAVIN2 (caveolae associated protein 2)
- CCL2 (C-C motif chemokine ligand 2)
- CCN3 (cellular communication network factor 3)
- CCNG2 (cyclin G2)
- CD46 (CD46 molecule)
- CDKN1A (cyclin dependent kinase inhibitor 1A)
- CETN2 (centrin 2)
- CLIC4 (CLIC family member 4)
- CYB5A (cytochrome b5 type A)
- CYP1B1 (cytochrome P450 family 1 subfamily B member 1)
- CYP51A1 (cytochrome P450 family 51 subfamily A member 1)
- DBI (diazepam binding inhibitor, acyl-CoA binding protein)
- DDIT4 (DNA damage inducible transcript 4)
- DEPP1 (DEPP autophagy regulator 1)
- DHCR24 (24-dehydrocholesterol reductase)
- DHCR7 (7-dehydrocholesterol reductase)
- DSC3 (desmocollin 3)
- DSG3 (desmoglein 3)
- EBP (EBP cholestenol delta-isomerase)
- EFNA1 (ephrin A1)
- ELOVL5 (ELOVL fatty acid elongase 5)
- ELOVL6 (ELOVL fatty acid elongase 6)
- ERG28 (ergosterol biosynthesis 28 homolog)
- FABP7 (fatty acid binding protein 7)
- FADS1 (fatty acid desaturase 1)
- FADS2 (fatty acid desaturase 2)
- FDFT1 (farnesyl-diphosphate farnesyltransferase 1)
- FDPS (farnesyl diphosphate synthase)
- FGFBP1 (fibroblast growth factor binding protein 1)
- FN1 (fibronectin 1)
- GLUL (glutamate-ammonia ligase)
- HMGCR (3-hydroxy-3-methylglutaryl-CoA reductase)
- HMGCS1 (3-hydroxy-3-methylglutaryl-CoA synthase 1)
- HOPX (HOP homeobox)
- HS3ST2 (heparan sulfate-glucosamine 3-sulfotransferase 2)
- HSD17B7 (hydroxysteroid 17-beta dehydrogenase 7)
- IDI1 (isopentenyl-diphosphate delta isomerase 1)
- IL32 (interleukin 32)
- INSIG1 (insulin induced gene 1)
- IRS2 (insulin receptor substrate 2)
- KHDRBS3 (KH RNA binding domain containing, signal transduction associated 3)
- KRT14 (keratin 14)
- KRT15 (keratin 15)
- KRT6B (keratin 6B)
- LDLR (low density lipoprotein receptor)
- LPIN1 (lipin 1)
- LSS (lanosterol synthase)
- MAP7 (microtubule associated protein 7)
- ME1 (malic enzyme 1)
- MSMO1 (methylsterol monooxygenase 1)
- MTSS1 (MTSS I-BAR domain containing 1)
- NFKBIA (NFKB inhibitor alpha)
- NPC1 (NPC intracellular cholesterol transporter 1)
- NSDHL (NAD(P) dependent 3-beta-hydroxysteroid dehydrogenase NSDHL)
- PANK3 (pantothenate kinase 3)
- PGD (phosphogluconate dehydrogenase)
- PLA2G2A (phospholipase A2 group IIA)
- PNRC1 (proline rich nuclear receptor coactivator 1)
- PPL (periplakin)
- PRKCH (protein kinase C eta)
- PSAP (prosaposin)
- RDH11 (retinol dehydrogenase 11)
- SC5D (sterol-C5-desaturase)
- SCD (stearoyl-CoA desaturase)
- SCEL (sciellin)
- SELENOP (selenoprotein P)
- SLC2A6 (solute carrier family 2 member 6)
- SLC31A2 (solute carrier family 31 member 2)
- SLC39A6 (solute carrier family 39 member 6)
- SMPDL3A (sphingomyelin phosphodiesterase acid like 3A)
- SNCA (synuclein alpha)
- SPRR1B (small proline rich protein 1B)
- SQLE (squalene epoxidase)
- SREBF1 (sterol regulatory element binding transcription factor 1)
- SREBF2 (sterol regulatory element binding transcription factor 2)
- STXBP1 (syntaxin binding protein 1)
- TM7SF2 (transmembrane 7 superfamily member 2)
- TNFAIP3 (TNF alpha induced protein 3)
- VGLL4 (vestigial like family member 4)
- ZBTB18 (zinc finger and BTB domain containing 18)
- ZFAND5 (zinc finger AN1-type containing 5)
- ZNF185 (zinc finger protein 185 with LIM domain)

Decreased expression (22):
- ARMCX2 (armadillo repeat containing X-linked 2)
- KCNJ16 (potassium inwardly rectifying channel subfamily J member 16)
- TRIP6 (thyroid hormone receptor interactor 6)
- IGFBP7 (insulin like growth factor binding protein 7)
- PROM1 (prominin 1)
- SCG5 (secretogranin V)
- GPX7 (glutathione peroxidase 7)
- F12 (coagulation factor XII)
- MDK (midkine)
- GDF15 (growth differentiation factor 15)
- NOP56 (NOP56 ribonucleoprotein)
- BST2 (bone marrow stromal cell antigen 2)
- IFI6 (interferon alpha inducible protein 6)
- NID2 (nidogen 2)
- SLC4A4 (solute carrier family 4 member 4)
- CA2 (carbonic anhydrase 2)
- RRP8 (ribosomal RNA processing 8)
- SAMSN1 (SAM domain, SH3 domain and nuclear localization signals 1)
- NR2F6 (nuclear receptor subfamily 2 group F member 6)
- SERPINE2 (serpin family E member 2)
- PDGFRA (platelet derived growth factor receptor alpha)
- KRT7 (keratin 7)

Gene list: BRD-K70792160_Akt inhibitor X_VCAP_6.0_h_24.0_um
